# Independent Notch Lapatinib Her2 GSE62074 1

Organism: Homo sapiens
Source: Enrichr library RNAseq Automatic GEO Signatures Human
Set type: genes differentially expressed between conditions of a GEO RNA-seq study

Up-regulated or higher (250):
A4GALT ABCC4 ABTB1 AC074141.1 ADARB1 AFF3 ANKHD1-EIF4EBP3 ANKRD11 ANKRD20A11P ANKRD30BL AP2A2 AR ARHGAP39 ASAP1 ATN1 ATP8B2 BAG3 BBIP1 BCL9L BICD1 BMP8B BRD4 C14orf132 C6orf141 CAD
CARD19 CBFA2T3 CBLN2 CCDC6 CCDC88C CCDC92 CDH2 CDK19 CDYL2 CERS1 CERS4 CHGA CHST15 CLIP4 CMBL CMIP COL13A1 CPNE7 CREBBP CRIM1 CTBP2 CTD-2583A14.11 CXCL14 DBNDD1 DCAF10
DEPP1 DIAPH2 DIP2C-AS1 DISP3 DNAJC6 DTNA DUSP1 DUSP16 EBF4 EFR3B EGR1 EGR3 EP400 EPHA10 EPS15L1 ERICH1 EXOSC3 FAM110B FAM234B FBRSL1 FBXL16 FGD3 FGFR4 FLNB FOS
FOXC1 FOXN3 FUS GATA2 GATA3 GPC6 GPER1 GPR146 GPSM1 GRAMD1A GRB14 GREB1 GRIK4 HEBP1 HS6ST1 HTT IL6ST IRS2 ISYNA1 ITPK1 JADE3 JUN KCNK15 KDM4B KDM6B
KIF12 KLF13 KLF6 KMT2B KMT2D LDLRAD3 LDOC1 LENG8 LIFR LRATD1 LRRK1 MAGI1 MATK MBD6 MCF2L MEGF6 MICAL1 MICAL2 MIDEAS MLXIP MNT MROH1 MTCL1 MYC MYLKP1
MYOF NCOR2 NEURL1 NFAT5 NOB1 NPIPB3 NPIPB4 NPRL3 NR4A1 NRCAM NSMCE4A NUMBL OBSCN OLFM1 PABPC1 PABPC1L PABPC4 PCBP1 PCDHA10 PCNX2 PDCD4 PDLIM1 PDPR PDZK1 PER1
PGAP1 PIEZO1 PISD PITPNM2 PKNOX2 PLBD2 PLCD3 PLEKHM3 PLXNA1 PLXNA3 PMP22 PNMA1 PNPLA3 POLR2A POM121 POM121C PPIF PPP2R2C PPRC1 PREX1 PRKX PRR12 PTGER3 PTP4A3 PTPN23
PTPRU PVALB PYY RAC1P7 RAMP1 RARA RBM24 RET RGS11 RILP RIMS4 RP11-108K14.8 RP5-862P8.2 S1PR3 SACS SCARB1 SDK1 SEC14L2 SEMA6A SEPTIN11 SETD1B SGMS1 SH3BGRL SIAH2 SIK3
SKI SLC12A7 SLC23A2 SLC27A4 SLC29A3 SLC36A1 SLC9A3 SRCAP SRP72P2 SRRM2 SSH1 STC2 STEAP3 SUSD3 SYBU TACC2 TAF15 TBC1D9 TBX3 TCF25 TEAD1 TECRP1 TENM3 TFAP2A TIMP3
TIMP4 TLE3 TMEM101 TMEM145 TMEM94 TNRC18P1 TNS1 TRH TRMT10B TSPYL5 TULP4 ULK1 USP36 WHRN ZCCHC14 ZCCHC24 ZFHX3 ZFP36L2 ZIC2 ZMIZ1 ZNF703 ZNF737 ZNF773 ZNF814 ZNRF1

Down-regulated or lower (250):
MS4A14, NEK2, HLA-B, MDK, FUCA2, MDFIC, PSAT1, SPNS2, SPRY4, RHBDL3, SLC44A3, NUDT12, IFNGR2, SDR16C5, CTSD, ENPP3, TMEM238L, SGMS2, C2CD4A, MT2A, COX7A2, SKA2, GOLT1B, ENPP1, CDH10,
ITGB6, RORB, TRPT1, RGS10, S100A6, DUSP6, TDO2, ATP5F1E, XKRX, SHC3, RHOBTB1, B3GNT3, ETV4, SLC45A3, UPK1A, CTSH, LGI2, NFU1, HOXA3, MGST2, PLK2, AURKA, RAPGEF3, ADGRG6, GUCY1A2,
MAP3K5, TH, PSMB7, CRNKL1, GPC5, PWWP3B, RP11-1415C14.3, SPINK8, PDXDC1, UTRN, ANKRD30A, COPZ2, RAB31, ARHGDIB, DNAJA2, PDE4B, NDUFB3, SEC23B, SSPN, DPY19L4, COX8A, ASPH, TMEM139, RIMS2, TNS3,
NTN4, RUNX1T1, APELA, TMEM161BP1, TLCD4, CEACAM5, STOM, PGRMC1, GPR160, IFI30, RPS29, PHLDB2, MALRD1, B3GALNT1, LGALS1, OXCT1, PSMA6, PHLDA3, ELF5, DEGS1, UGT2B10, FUNDC1, KDELR3, TMPRSS3, BRINP3,
RIMS1, MS4A7, QNG1, RP11-403I13.4, SRD5A3, CLDN12, MYCN, SEMA4A, ARSJ, LAMB1, SLC7A13, S100A1, SCGN, TMPRSS13, PBX3, TK2, PSMB8, SI, PDE4D, ABCA12, ETV5, TBC1D31, CALML5, IKZF2, VOPP1,
HIGD1A, AJUBA, FAM131B, MRPL53, TMC5, LIMCH1, ETFA, VN1R53P, IFITM10, PPP1R14B, GATM, SLC16A14, RORC, MARCKS, CLGN, SDC2, RP11-680E19.1, POLR2K, PALS2, MACC1, EHF, ELOVL5, EFS, ACOX2, PLAAT2,
PHF19, ZFTA, GNA14, CMAHP, TRMT112, GPCPD1, DNAJC15, ERP27, PLS1, EPHA7, ANO1, DUSP4, ECM1, RNF19A, ATP8A2P1, SLC22A17, INAVA, B2M, ATP13A4, VTCN1, RHOV, SDC1, GGT1, CNN3, TVP23B,
TMEM208, CROCC2, CRISP3, TMSB4X, STK17B, NDUFC1, RFX6, VAMP5, MTHFD2, SLC12A1, DRAM2, PDGFD, POGLUT3, SKAP2, RNF181, VSIG10L, STIP1, SRP54, HOXB3, CAPS, SPINDOC, STEAP4, CDK6, CD63, ERI2,
TMPRSS4, RP11-680E19.2, RAPGEF5, CFAP298, EPHA2, USP16, LGALS8, GCHFR, IL20RA, PLS3, FKBP2, TM4SF18, GDPD1, SLC16A9, PARD3, SERHL2, UBE2C, PLCH1, LRRC31, HOXA10, SCRN1, POLR2C, KRT15, PPP1R1B, GK,
PYROXD2, ITGA5, SLIT2, KMO, ACSL3, C1GALT1, SMIM26, PSMA2, RTN3, TRIQK, SLC16A3, TNIK, CRABP2, OTOGL, GPR39, PNMT, ANLN, ANXA1, MFSD2A, AGPS, TM4SF1, HOXB2, PLAAT4, NPAS2, GRHL1

Study: GSE62074
